# Almonertinib (hydrochloride)_SW 900

Organism: Homo sapiens
Source: Harmonizome dataset Tahoe Therapeutics Tahoe 100M Perturbation Atlas
Set type: drug perturbation
Association: gene-drug perturbation associations by differential expression of gene following drug perturbation
Measurement: gene expression by RNA-seq

Almonertinib (hydrochloride) perturbation in SW 900 cell line (Tahoe Therapeutics)

Increased expression (100):
GAPDH, FN1, PTMA, FTL, ASPH, MT2A, HSP90B1, TMSB10, SQSTM1, B2M, VIM, HLA-B, HSP90AA1, CYP1B1, NDRG1, NRG1, IFI27, TPT1, STC2, ENO1, CANX, SFTPA2, S100A6, HSPA5, RPS6,
NAMPT, ITGA2, P4HA1, ITGA1, PLOD2, RPL37A, HMGA2, SCD, TMSB4X, RPL35A, LMNA, GBE1, TXNIP, RACK1, TPI1, RPL31, SLC5A3, TRIO, DCBLD2, AKAP12, RPS12, LIMCH1, SOX4, HLA-A, RPS27,
RPL26, RPLP1, FTH1, RPS19, DUSP6, RPS3, S100A10, ATP1B1, PGK1, MRPS6, HSP90AB1, ERRFI1, PLIN2, RPS8, EIF1, KCNMA1, PRRC2C, IFI6, RPS27A, ERO1A, CALR, ZFP36L1, RAI14, LOC102724023, PDE4D,
PKM, S100A9, RPL23, CD63, RPL36, HILPDA, NUCKS1, RPL34, RPL37, NPM1, RPL12, RPS29, RPL9, ACTG1, RPS21, RPL11, GNAS, LOXL2, CTNNB1, IER3, ENO2, BASP1, WSB1, TFPI2, IGFBP3

Decreased expression (100):
- HIF1A (hypoxia inducible factor 1 subunit alpha)
- HS2ST1 (heparan sulfate 2-O-sulfotransferase 1)
- VCL (vinculin)
- ETNK1 (ethanolamine kinase 1)
- PSME4 (proteasome activator subunit 4)
- PTGS2 (prostaglandin-endoperoxide synthase 2)
- ZNF644 (zinc finger protein 644)
- KSR1 (kinase suppressor of ras 1)
- TFG (trafficking from ER to golgi regulator)
- CNOT1 (CCR4-NOT transcription complex subunit 1)
- SEC31A (SEC31 homolog A, COPII component)
- COG5 (component of oligomeric golgi complex 5)
- TMEM39A (transmembrane protein 39A)
- SREK1 (splicing regulatory glutamic acid and lysine rich protein 1)
- STRN3 (striatin 3)
- CCNL1 (cyclin L1)
- RNF145 (ring finger protein 145)
- MON2 (MON2 regulator of endosome-to-Golgi trafficking)
- GLCCI1 (glucocorticoid induced 1)
- SP3 (Sp3 transcription factor)
- DHX15 (DEAH-box helicase 15)
- EPS8 (EGFR pathway substrate 8, signaling adaptor)
- WDR26 (WD repeat domain 26)
- TM9SF3 (transmembrane 9 superfamily member 3)
- UBE2E3 (ubiquitin conjugating enzyme E2 E3)
- SHB (SH2 domain containing adaptor protein B)
- PPP1R15B (protein phosphatase 1 regulatory subunit 15B)
- SUCO (SUN domain containing ossification factor)
- NUP58 (nucleoporin 58)
- SEC23A (SEC23 homolog A, COPII component)
- PDLIM5 (PDZ and LIM domain 5)
- PTBP3 (polypyrimidine tract binding protein 3)
- ZMYM2 (zinc finger MYM-type containing 2)
- BIRC6 (baculoviral IAP repeat containing 6)
- SEC24D (SEC24 homolog D, COPII component)
- COPA (coat protein complex I subunit alpha)
- TBC1D23 (TBC1 domain family member 23)
- RUNX2 (RUNX family transcription factor 2)
- UBR3 (ubiquitin protein ligase E3 component n-recognin 3)
- ACTR3 (actin related protein 3)
- SPRED1 (sprouty related EVH1 domain containing 1)
- TSC22D2 (TSC22 domain family member 2)
- TJP1 (tight junction protein 1)
- MAP2K4 (mitogen-activated protein kinase kinase 4)
- ADD3 (adducin 3)
- DHFR (dihydrofolate reductase)
- MNAT1 (MNAT1 component of CDK activating kinase)
- GLS2 (glutaminase 2)
- UBR5 (ubiquitin protein ligase E3 component n-recognin 5)
- VMP1 (vacuole membrane protein 1)
- HUWE1 (HECT, UBA and WWE domain containing E3 ubiquitin protein ligase 1)
- ZCCHC7 (zinc finger CCHC-type containing 7)
- SMOX (spermine oxidase)
- SS18 (SS18 subunit of BAF chromatin remodeling complex)
- AGRN (agrin)
- CEP192 (centrosomal protein 192)
- FBXO34 (F-box protein 34)
- TENT2 (terminal nucleotidyltransferase 2)
- MEF2D (myocyte enhancer factor 2D)
- UBE2W (ubiquitin conjugating enzyme E2 W)
- MAP4K4 (mitogen-activated protein kinase kinase kinase kinase 4)
- SEC16A (SEC16 homolog A, endoplasmic reticulum export factor)
- HERC1 (HECT and RLD domain containing E3 ubiquitin protein ligase family member 1)
- GORASP2 (golgi reassembly stacking protein 2)
- SEMA3A (semaphorin 3A)
- CDC73 (cell division cycle 73)
- PDIA5 (protein disulfide isomerase family A member 5)
- ITGB8 (integrin subunit beta 8)
- TUFT1 (tuftelin 1)
- FOSL2 (FOS like 2, AP-1 transcription factor subunit)
- SPRED2 (sprouty related EVH1 domain containing 2)
- YOD1 (YOD1 deubiquitinase)
- WDR20 (WD repeat domain 20)
- FOXO3 (forkhead box O3)
- TMEM165 (transmembrane protein 165)
- AP1G1 (adaptor related protein complex 1 subunit gamma 1)
- ZFC3H1 (zinc finger C3H1-type containing)
- EWSR1 (EWS RNA binding protein 1)
- SCFD2 (sec1 family domain containing 2)
- KDM6A (lysine demethylase 6A)
- AHCTF1 (AT-hook containing transcription factor 1)
- SLAIN2 (SLAIN family member 2)
- FMN1 (formin 1)
- FNDC3A (fibronectin type III domain containing 3A)
- RCOR1 (REST corepressor 1)
- UIMC1 (ubiquitin interaction motif containing 1)
- ZNF410 (zinc finger protein 410)
- SYNJ1 (synaptojanin 1)
- SIPA1L1 (signal induced proliferation associated 1 like 1)
- FBXW11 (F-box and WD repeat domain containing 11)
- PCNX1 (pecanex 1)
- LCOR (ligand dependent nuclear receptor corepressor)
- USP12 (ubiquitin specific peptidase 12)
- ZC3H15 (zinc finger CCCH-type containing 15)
- GDI2 (GDP dissociation inhibitor 2)
- NCK1 (NCK adaptor protein 1)
- UBP1 (upstream binding protein 1)
- STK38L (serine/threonine kinase 38 like)
- R3HCC1L (R3H domain and coiled-coil containing 1 like)
- UBTD2 (ubiquitin domain containing 2)
